BF-31-BY55_10uM
Homo sapiens, Harmonizome dataset NIBR DRUG-seq U2OS MoA Box Gene Expression Profiles

Dose=10uM, 5-[1-Fluoro-3-hydroxy-7-(5-hydroxy-4,4-dimethylpentyl)-naphthalen-2-yl]-1,1-dioxo-1,2,5-thiadiazolidin-3-one (Novartis, 17747296)

Link: https://pubchem.ncbi.nlm.nih.gov/compound/17747296
Set type: drug perturbation
Association: gene-drug perturbation associations by differential expression of gene following drug perturbation
Measurement: gene expression by RNA-seq

Increased expression (7):
RPL31, RPLP1, PPDPF, RHOG, PGP, HSPB1, CLPP
